# Sharpin Collagen Ductal Invasion GSE83795 1

Organism: Mus musculus
Source: Enrichr library RNAseq Automatic GEO Signatures Mouse
Set type: genes differentially expressed between conditions of a GEO RNA-seq study

Up-regulated or higher (250):
Aars2, Abcb1b, Actr3b, Adamtsl3, Adarb2, Ahcyl, Ak5, Aldh18a1, Angpt1, Ank, Anln, Apobec3, Apoo-ps, Aqp11, Arhgdib, Arhgef6, Arl2, Arl6ip1, Arpc1a, Atp5mc2, AW209491, B3gnt5, Bace1, Bahcc1, Bhlhe22,
Bola1, Btc, Bub1, Bub1b, Cad, Cbx4, Ccnd1, Cd59b, Cd74, Cdc20, Cdca2, Cdca3, Cdh19, Cdh2, Cdpf1, Cep164, Cep55, Chst10, Chst3, Cip2a, Ckap2, Ckap2l, Coil, Cox6b2, Cpped1,
Crabp2, Cstb, Cxcl10, D630003M21Rik, Cit, Dhh, Dhx37, Dlgap5, Dpysl2, Dpysl3, Ect2, Edil3, Efhb, Elfn1, Epb41l2, Epha3, Ephb2, Exo5, Ezh2, Fabp5, Flrt3, Fn1, Foxa1, Foxd3, Fzd5,
Gal3st1, Gbp2, Gbx2, Gcat, Gfap, Gfra2, Ggact, Gjb5, Gm10052, Gm10110, Gm12176, Gm12182, Gm12481, Gm13136, Gm13230, Gm13237, Gm13328, Gm13597, Gm15501, Gm17383, Gm19680, Gm20517, Gm20695, Gm20784, Gm21378,
Gm28035, Gm4217, Gm5472, Gm6170, Gm6451, Gm6563, Gm6741, Gm6863, Gm7964, Gm8172, Gm8203, Gm9797, Golm2, H2bc11, Hcn1, Hhip, Hmga1b, Hmga2, Hmmr, Homer3, Hoxa4, Hoxc8, Ifi30, Ifi47, IL1F9,
Impdh2, Insc, Iqgap3, Jakmip2, Kansl2-ps, Kcna6, Kcnh2, Kcnj10, Kif20a, Kif2c, Krt6a, L1cam, Lap3, Lgr4, Limd2, Lmtk3, Lonp1, Loxl3, Lrp2, Lrrc56, Lrrc73, Lrrk1, Ltc4s, Lzic, Macroh2a2,
Map3k14, Mctp1, Me2, Metrn, Mn1, Mphosph9, Msto1, mt-Atp6, Mtrnr2l7, Mvk, Ndn, Nfkb2, Nfkbie, Nnt, Cnp, Nsmce1, Nsun7, Nt5dc2, Nudt21, Nuf2, Nusap1, Ogfr, Oit3, Padi2, Panx1,
Parp1, Pcdhgb4, Pcyox1l, Pdcd5-ps, Pdzd8, Pip4k2a, Pisd-ps1, Plk1, Plxna4, Plxnb3, Polh, Postn, Prc1, Prdx2, Prr11, Psmb10, Psme2, Psmg4, Psrc1, Ptch1, Ptger2, Pttg1, Qtrt1, Rad54l2, Rbm45,
Reln, Rpl10a-ps1, Rpl17-ps8, Rps13-ps1, Rps18-ps6, S1pr2, Sall2, Sco2, Sema4f, Serpina3g, Serpinb9b, Sh3gl3, Shmt1, Slc1a4, Slc25a33, Slc7a4, Smchd1, Snrpa, Acat2, Sox10, Sox9, Spag5, Specc1, Synpo, Syt13,
Tafa5, Tenm3, Tgif2-ps2, Tgtp2, Tmed2b, Tmem176a, Tmem215, Tmprss2, Tnfaip3, Tomm40l, Top2a, Tram1l1, Troap, Tspan1, Ttk, Ttyh1, Uqcc5, Vav2, Vstm5, Wscd2, Xrn2, Ydjc, Zfp593os, Zfp984, Zwilch

Down-regulated or lower (250):
2810408A11Rik, Acer2, Adam23, Adamts9, Adgrd1, Adgrf5, Adgrl4, Afap1l1, Ager, Agtr1a, AI661453, Alox12, Alpl, Angptl8, Apcdd1, Apold1, Apoo, Arhgap18, Arhgap42, Arhgef15, Arhgef7, Atp9a, BC003331, BC005561, Bcam,
Bdp1, Bend7, Bmp4, Btnl9, C130074G19Rik, C730034F03Rik, C77370, Cacna1g, Cav2, Cbfa2t3, Ccdc85a, Ccnl2, Cd34, Cd93, Cdh13, Cebpb, Cfh, Chd7, Chn1, Chst1, Chst7, Col25a1, Colgalt2, Cp, Creb3l3,
Crispld1, Cry1, Ctnnal1, Cyp4x1, D930048N14Rik, Dapk2, Dbpht2, Dennd3, Dio2, Dnajc21, Dpp4, Dusp2, Efna1, Egfl7, Ehd4, Eif4a2, Eln, Ephb1, Erg, Erlec1, Esm1, Exoc3l, Exoc3l2, Fabp4, Fam110c,
Fap, Fbln1, Fes, Flt1, Foxc1, Frem1, Fxyd6, Gal, Gdpd3, Gfra4, Gimap4, Gimap5, Gja1, Gja4, Gja5, Gm14760, Gm5587, Gng4, Gpc3, Gpihbp1, Gpr153, Gtf2a2, Gulp1, H4c16, Hcls1,
Hhex, Hid1, Hlx, Hmgb1-ps2, Htra1, Htra4, Ica1, Icam2, Id4, Igfbp6, Il13ra2, Il1rl1, Irx3os, Irx5, Itga1, Itga3, Itga6, Itgb3, Itm2a, Jag2, Kazn, Kcna5, Kcnf1, Kctd12b, Kdm5d,
Kdr, Kif26a, Klhl15, Lamc3, Leng8, Lhfpl4, Lpin3, Map1lc3a, Mbd1, Mecom, Mest, Mid1, Morn1, Myh1, Myh2, Myzap, Nanp, Nid2, Notch1, Notch3, Notch4, Nova1, Nova2, Nr1d1, Nr5a2,
Nrg4, Ocstamp, Palmd, Papln, Parvb, Pcdh17, Pcdhga4, Pdgfb, Pecam1, Pi15, Pias3, Pik3cd, Pitpnc1, Pitx1, Pkn3, Pla1a, Plac9, Plau, Plekha6, Plekhg5, Podxl, Pomgnt2, Ppp2r2b, Prex2, Prkch,
Prl8a1, Prnd, Prr5l, Ptp4a3, Ramp3, Rapgef3, Rasgrp2, Rasip1, Rassf10, Rassf8, Rcsd1, Rerg, Rgcc, Rhoh, Robo4, Rora, Rorb, Rxfp1, Selp, Sema3a, Sema3f, Sema4c, Sema5a, Sema6b, Sema7a,
Septin4, Sesn3, Sh2d3c, Sh2d5, Sh2d6, Sh3tc1, Shank3, Sharpin, Sipa1l2, Slc35g2, Slc7a8, Slit3, Smagp, Sncaip, Soat2, Socs2, Sorbs2, Sox17, Sparcl1, Spns2, Spon1, Sprn, Srpx, St3gal6, Stc1,
Stx17, Syt15, Tbx5, Tcf24, Tcim, Tek, Tie1, Tm6sf1, Tmem119, Tmem134, Tmem252, Tmem255a, Tmem44, Tnfsf10, Trp53i11, Tspan13, Tspan7, Ubb-ps, Usp43, Vamp2, Vash1, Wscd1, Zbtb34, Zfp366, Zfp804a

Study: GSE83795
